Set: IFITM2
Organism: Homo sapiens
Source: Harmonizome dataset CM4AI KOLF21J CRISPRi Gene Perturbation Atlas
Set type: gene perturbation
Association: gene-gene perturbation associations by differential expression of gene A following perturbation of gene B
Measurement: gene expression by RNA-seq
interferon induced transmembrane protein 2.  (NCBI Entrez Gene Database, 10581)

Increased expression (232):
CDH5, OR8D4, PTPN22, OPRL1, GBA3, ZIC4, OLIG3, MLN, ELF4, NPFFR1, PCDHGB2, OAZ3, PSMA8, DYNAP, LOC390937, PGM5, EGFLAM, SLC26A9, KCNJ15, ODAPH, OR4D9, GPR149, CTSS, SLC24A2, MPIG6B,
OTOP2, ANKRD33, GSTT2, SUN3, SQOR, HKDC1, GNGT2, ANKRD34A, BCR, SASH1, STRA6, INHBB, AKR7L, SRMS, USH1G, SIX6, FAM187B, LY86, MEP1A, ZSCAN5B, SIGLEC7, NFAM1, SNX8, ASPA, MTERF3,
REN, UBE2U, ABCG5, DEFB124, PLCH2, PAX6, GPR52, OLIG2, FABP1, MAGEA2, MGAM2, RAX, UCP1, DSG3, PAX8, TDRD9, LY6S-AS1, OTOS, GBP3, TAS2R60, C1GALT1, FMOD, PROX2, MYPN, OR9H1,
MT3, ARX, SFTPA2, REELD1, CIMAP1B, SMIM45, H3C14, PEAK3, SEPTIN12, CALHM5, H1-6, XKR3, MYL10, CNTN6, OVOL3, DMBX1, DNASE2B, PNPLA1, SLPI, FYN, TNFRSF19, EDAR, MYH13, CREB3L3, EXOC3L4,
HNF1B, SOAT2, ROPN1, NPIPB8, PPM1H, SAA2, S100B, CCR3, CD300LG, CD69, PPP1R3G, FBXO33, DNAJB13, MR1, OPRK1, DEFB107B, CTAGE4, GLOD5, IL21R, CAMK2B, SMIM22, OR9Q1, PTPN1, DMRTC1, ITPKA,
FUT5, DCAF8L2, FZD1, MAPK11, TNR, UGT3A2, TBC1D10C, TPSB2, TRADD, HTR1B, NRP1, SYNGR4, PRSS38, SLC38A3, DCN, LGALS12, SERPINB9, LAMB3, ANKRD55, SLCO2B1, SERINC4, ECM1, TAF7L, HUS1B, CGB7,
CTCF, KISS1, PPP1R14D, UTS2B, GALNTL5, MMP13, SERPINC1, TRIM42, GALP, HMMR, CYP4A22, ELMOD3, TUSC2, CYP7A1, OR14A2, GPD1, KRTAP9-4, SCNN1B, RPEL1, KCNK15, FEM1B, ASPDH, PFKFB1, SLC6A18, LEF1,
LY6G5C, IRX1, PRELP, TBC1D3L, TMEM82, EBI3, TRPM1, TBC1D17, ZNF559, TCP11L2, GUK1, SOX15, CCDC149, UTP18, DHX32, PXDN, ATG7, HACD4, CATSPERG, SNAP91, CNOT12, TRAM1, DPPA2, RTKN, RNF217,
RPAIN, ANKRD28, ABHD12, PODNL1, AKIRIN1, TRAPPC2L, LRRC37A, FAM131A, FHL2, SLC35A4, ADAMTS6, OPTN, DEGS1, RAB34, FHDC1, TSPOAP1, CHST8, ZNF106, ZNF217, ANKS6, BRWD3, RDH12, CCDC3, BEND4, PLAGL1,
PPIP5K1, SETD7, KDELR3, CACYBP, TBL1X, CEP44, PCDHB5

Decreased expression (120):
- IFITM3 (interferon induced transmembrane protein 3)
- A4GALT (alpha 1,4-galactosyltransferase (P1PK blood group))
- IFITM2 (interferon induced transmembrane protein 2)
- IFITM1 (interferon induced transmembrane protein 1)
- CRHR1 (corticotropin releasing hormone receptor 1)
- RRP7A (ribosomal RNA processing 7 homolog A)
- AMPD2 (adenosine monophosphate deaminase 2)
- CLN8 (CLN8 transmembrane ER and ERGIC protein)
- TNFSF12 (TNF superfamily member 12)
- NUDT16 (nudix hydrolase 16)
- DNAJB9 (DnaJ heat shock protein family (Hsp40) member B9)
- HBP1 (HMG-box transcription factor 1)
- ELMO3 (engulfment and cell motility 3)
- PTDSS1 (phosphatidylserine synthase 1)
- SCT (secretin)
- ECI1 (enoyl-CoA delta isomerase 1)
- PROM2 (prominin 2)
- GBX1 (gastrulation brain homeobox 1)
- H2BC13 (H2B clustered histone 13)
- ADGRE5 (adhesion G protein-coupled receptor E5)
- GLT8D2 (glycosyltransferase 8 domain containing 2)
- NBR1 (NBR1 autophagy cargo receptor)
- SELENOT (selenoprotein T)
- PCLAF (PCNA clamp associated factor)
- POU2F3 (POU class 2 homeobox 3)
- MMP15 (matrix metallopeptidase 15)
- IMPDH1 (inosine monophosphate dehydrogenase 1)
- RUNX1 (RUNX family transcription factor 1)
- ADRB2 (adrenoceptor beta 2)
- FGD3 (FYVE, RhoGEF and PH domain containing 3)
- DCDC2 (doublecortin domain containing 2)
- GFI1B (growth factor independent 1B transcriptional repressor)
- NIBAN3 (niban apoptosis regulator 3)
- GYS2 (glycogen synthase 2)
- ALDH8A1 (aldehyde dehydrogenase 8 family member A1)
- LCN15 (lipocalin 15)
- PCDHA7 (protocadherin alpha 7)
- OR52P1 (olfactory receptor family 52 subfamily P member 1 (gene/pseudogene))
- ALPG (alkaline phosphatase, germ cell)
- DUSP2 (dual specificity phosphatase 2)
- ATP2B3 (ATPase plasma membrane Ca2+ transporting 3)
- SEMA3G (semaphorin 3G)
- C1orf162 (chromosome 1 open reading frame 162)
- ACTL8 (actin like 8)
- OR2A1 (olfactory receptor family 2 subfamily A member 1)
- ERAS (ES cell expressed Ras)
- ARHGDIB (Rho GDP dissociation inhibitor beta)
- CD6 (CD6 molecule)
- ZNG1F (Zn regulated GTPase metalloprotein activator 1F)
- GHRH (growth hormone releasing hormone)
- CPSF4L (cleavage and polyadenylation specific factor 4 like)
- KRT17 (keratin 17)
- CDH10 (cadherin 10)
- WFDC8 (WAP four-disulfide core domain 8)
- PADI4 (peptidyl arginine deiminase 4)
- ARHGAP40 (Rho GTPase activating protein 40)
- TMEM164 (transmembrane protein 164)
- GLMN (glomulin)
- NDUFB11 (NADH:ubiquinone oxidoreductase subunit B11)
- HEMK1 (HemK methyltransferase 1, mitochondrial release factors N(5)-glutamine)
- LENG1 (leukocyte receptor cluster member 1)
- SMAD5 (SMAD family member 5)
- ELMOD1 (ELMO domain containing 1)
- PADI2 (peptidyl arginine deiminase 2)
- KCTD1 (potassium channel tetramerization domain containing 1)
- PLS1 (plastin 1)
- BCL2L10 (BCL2 like 10)
- DPYSL2 (dihydropyrimidinase like 2)
- SLC35F4 (solute carrier family 35 member F4)
- SS18L2 (SS18 like 2)
- TPBG (trophoblast glycoprotein)
- MBD3 (methyl-CpG binding domain protein 3)
- AP2B1 (adaptor related protein complex 2 subunit beta 1)
- H6PD (hexose-6-phosphate dehydrogenase/glucose 1-dehydrogenase)
- SZT2 (SZT2 subunit of KICSTOR complex)
- STX10 (syntaxin 10)
- EFCAB7 (EF-hand calcium binding domain 7)
- ZBTB46 (zinc finger and BTB domain containing 46)
- RAB3D (RAB3D, member RAS oncogene family)
- TMEM92 (transmembrane protein 92)
- LNX2 (ligand of numb-protein X 2)
- FPR3 (formyl peptide receptor 3)
- H4C5 (H4 clustered histone 5)
- CSE1L (chromosome segregation 1 like)
- CMKLR2 (chemerin chemokine-like receptor 2)
- KCNC1 (potassium voltage-gated channel subfamily C member 1)
- SLC22A15 (solute carrier family 22 member 15)
- UBE3D (ubiquitin protein ligase E3D)
- CCZ1 (CCZ1 vacuolar protein trafficking and biogenesis associated)
- BANP (BTG3 associated nuclear protein)
- FOXD3 (forkhead box D3)
- REXO2 (RNA exonuclease 2)
- ESS2 (ess-2 spliceosome associated protein)
- HK2 (hexokinase 2)
- SLC71A2 (solute carrier family 71 member 2)
- MLLT1 (MLLT1 super elongation complex subunit)
- TENT5A (terminal nucleotidyltransferase 5A)
- DIXDC1 (DIX domain containing 1)
- XRCC4 (X-ray repair cross complementing 4)
- ARHGAP19 (Rho GTPase activating protein 19)
- SLC38A2 (solute carrier family 38 member 2)
- NDST3 (N-deacetylase and N-sulfotransferase 3)
- MTRES1 (mitochondrial transcription rescue factor 1)
- UBE2E1 (ubiquitin conjugating enzyme E2 E1)
- OGT (O-linked N-acetylglucosamine (GlcNAc) transferase)
- RHOC (ras homolog family member C)
- UBA3 (ubiquitin like modifier activating enzyme 3)
- USP22 (ubiquitin specific peptidase 22)
- EXOSC4 (exosome component 4)
- SCRIB (scribble planar cell polarity protein)
- COG6 (component of oligomeric golgi complex 6)
- APIP (APAF1 interacting protein)
- ADD3 (adducin 3)
- RERE (arginine-glutamic acid dipeptide repeats)
- PM20D2 (peptidase M20 domain containing 2)
- RASA1 (RAS p21 protein activator 1)
- KLHDC3 (kelch domain containing 3)
- NCOA4 (nuclear receptor coactivator 4)
- RNF149 (ring finger protein 149)
- MTCH1 (mitochondrial carrier 1)
